Organism: Homo sapiens
Source: CM4AI KOLF21J CRISPRi Gene Perturbation Atlas, Harmonizome

Up-regulated genes (245):
PRSS58, DAND5, GJC2, CYP4A22, ANGPTL8, ARID3C, SEPTIN3, TMPRSS12, PNLIPRP1, GSTM2, IL21R, NUTM2A, CD300A, TXNDC8, H3C14, IRAG2, RPA4, SYNGR4, OR2A7, DVL3, SPINK6, EDAR, DOCK2, TSHZ1, HTR6,
H1-8, PSD2, TNFSF15, SZT2, CCR8, LRRC51, CATIP, VSIR, YIPF7, AGR3, UBE2U, NELL1, ZNF273, IZUMO4, SPATA22, TAS1R2, MUC4, MACF1, RHD, OCM, OR56A4, FPR2, LRRC24, TPPP, ADAMTS13,
CDAN1, RPF1, CHST5, ANKRD34A, PGAM4, TMX1, TAS2R41, SERINC2, MAD1L1, GBX1, TAFA3, SCN7A, FAM174A, POLR2H, CDH5, PDE1B, CES4A, TMPRSS6, KCNH3, CRYBA4, ADH1B, CBX8, PRSS22, VPS26A, IGF2R,
CFAP184, NHLRC1, GLIPR2, FPGS, CIAO2A, VASH2, KLRF1, UTS2R, TFAP2E, TRIM10, LRRIQ3, TUBB4A, ETV7, OR52E5, CARNS1, ARMH2, SMG5, RD3, MEIKIN, IL5, ZNF66, SULT2A1, MAP3K5, PADI3, SLC9C2,
MYBPHL, XK, IL22RA1, VPS18, USH1G, ADAD2, OR5P3, ZCCHC12, CELF3, OTX1, BAG5, IL17C, XRN2, DERL3, PCDHGA9, PNMA8B, FBP1, LRRC56, MYO3B, PHLPP2, ZNF703, MZT2A, CD274, TOPAZ1, MRPL33,
PRSS53, FKBP6, TRPM8, GNGT2, OR52N5, SPATA6L, GTSF1, RPEL1, IL5RA, ERAS, CCR6, SYTL4, FAM237A, GPSM3, TMEM225B, KCNE1, KDM4C, MICAL3, ASTL, SPINK1, SHISA3, MAP3K7CL, TTLL10, RASA4B, CAMP,
SPDYE6, GLYATL1B, RAB5IF, HBG2, POU4F1, GATA4, RLN3, KCNC2, C2orf80, PECAM1, PGPEP1L, MRC1, AGXT2, SOS1, AQP7, HAS1, TRIM74, GNG13, RFPL3, KCNN3, RAMACL, NPIPB8, NCCRP1, HBG1, H3-7,
C7orf78, ALDOB, STAC2, LOC112694756, ODAPH, RHOG, LY6G6D, CNTN6, SCNN1G, AQP1, ZNF586, LOC124903317, CPA2, MSANTD1, FBXO38, KCNA6, NRF1, PTPRQ, STK3, UBE2L5, ARHGAP20, RSPO3, DLK1, PCDHB4, PCDHGA2,
HEATR9, SLC25A34, EIF3CL, SLC6A2, KHDC3L, C8A, LRRIQ1, RSPH6A, PRSS54, GLRA3, AKAP14, PAH, ESPNL, SMG1, TPST1, FAM237B, ACKR1, PNLDC1, ALDH18A1, VWC2L, POF1B, PTK6, TPH1, ALDH3A1, KCNJ5,
TEKT2, MAGT1, PENK, TMEM132D, LOC122526780, IGF2, KLF4, LRRC14B, DERPC, NIPAL4, NXPH4, PLA2G5, SDE2, GYPE, CAMK1G, C2orf66, SIGLEC15, CD80, CCDC87, HKDC1

Silenced gene: SLC8A2
